# HOXA10

Organism: Homo sapiens
Source: CM4AI KOLF21J CRISPRi Gene Perturbation Atlas, Harmonizome

Up-regulated genes (233):
FOXD2, GNG5B, RALB, CTSO, HTR4, UGT1A8, DRD2, PCDHGA11, ACTR3, RAC2, TMEM235, ASTL, GATA2, GPR75-ASB3, PNLIPRP1, GLOD5, MFAP5, SLC9B1, RNF19A, ORM1, SLC28A3, FBXO47, CBX8, PCDHB6, ELOVL3,
ZFP92, SERPINB3, KLK11, SMIM31, MLPH, ATXN1L, PCSK6, BMP5, LRRC31, MTFR1L, PIM1, EIF3K, AGXT2, SMIM34, WDR83, SLC6A7, IGF1, SPINT4, SCAND3, UBL4B, ABCC3, OR10A2, ST6GALNAC2, ADAP1, DGKZ,
RBAK, CLDN9, AP2A1, P2RY2, SLC10A6, SLC30A1, GRK2, TNFRSF13B, OR2A5, IRX5, OR13G1, RAB2B, GLYATL1B, TRAPPC2, PRKAG1, ZNF557, HPGDS, CYP2C19, NUTM2D, FBXO40, FNBP1L, OR2A14, TEKT5, BLVRA, PNCK,
TMIGD3, CBLN3, CERKL, PODN, KCNE4, GCM2, SLC5A7, C1QTNF1, CXorf38, SF3A1, VPREB3, DLK2, SERTM1, IQCJ, ZNF518B, ADARB2, NBEAL1, MAGEA2, SLC6A18, AKR1C3, IGFL3, EXD2, LGSN, VANGL1, ALLC,
ZNF257, PRTN3, NHS, USH1G, SCNN1B, PXT1, P2RY13, UNC13C, CCDC154, CCDC87, RBM22, SOX3, THEMIS, TSHZ3, CYP3A43, ACOT12, BRICD5, CCL5, PRRT1B, ZNF726, ARCN1, FOXI2, TNFRSF6B, CARM1, PXMP2,
FAM81B, OOSP3, TNFRSF9, ALOX5AP, PDLIM3, SLC30A5, PKD2L1, GPR34, LRRC25, HORMAD2, AKR7A2, GBA3, CA5A, CA9, CCL25, DNAI7, STN1, OR2AJ1, GSTM4, DNER, OR52H1, SPANXC, TNFSF9, USP30, IL1R1,
LRRD1, TEKTIP1, OR5H6, KIAA1755, ITIH2, GPR179, ABCB9, SLC30A10, LENEP, AZIN2, LMO1, IQUB, FRMPD2, MSLN, BPI, C9orf152, ZNF436, GPD1, GADD45B, SHOX, C3AR1, ZNF593OS, PRADC1, TNFAIP3, MOS,
ADIPOQ, NKPD1, MAGEA6, TMEM184A, SLC25A41, TRIM21, RNF17, CPSF4L, TTLL13, ADCY8, TTC22, GOLGA6L4, NPFF, ABCG4, PWWP3B, AKAP14, XCL1, ADAMTSL2, GGT5, PRDM16, PDZD11, DYNLRB2, CCN3, MAPK9, ART1,
CYP2A13, KCNA5, SYNGR3, ERN2, USP13, ENOSF1, CD86, VSIR, RIMBP2, CLEC18A, ANKRD55, LGALS2, SLCO1C1, KDM3A, EVI2A, LOC124902694, RYR2, CLEC20A, OR6J1, OR2T8, SYPL2, SPEGNB, TRIM62, RDH16, FPR3,
CHRFAM7A, CYP3A4, ITGAM, FURIN, CRIP1, TRAF3IP3, SPMIP3, H4C14
